# ARHGAP23

Organism: Homo sapiens
Source: CM4AI KOLF21J CRISPRi Gene Perturbation Atlas, Harmonizome

Up-regulated genes (259):
MUSTN1 ZNF467 SOSTDC1 RGPD1 MAB21L1 SOX10 ZNF75D TMEM72 ISM2 CIDEA AKT1S1 IL1A FBXL4 FRMD7 ANKRD30A CCDC194 ZFHX2 NCKAP1L CHRNA6 TRIML1 HNF4A ABCB8 C3orf80 VPS33B EVPLL
RHAG CCR3 SCARA5 DPYSL2 CATSPER3 ALAS2 EBF1 FOLR1 ZNF770 GPR75 GZMM OR14A2 IZUMO4 CPNE5 C1orf162 MTTP GSTT4 TNFSF13B STK32B PACS2 LRRC36 ZFAND2A MEP1A CHRD LPA
ZNF98 EXOC1L PADI6 DNAH8 MFSD6 SPATA31C1 ALX4 ARPP21 SMIM38 SLC4A11 OVOL1 GNAT3 AGPAT5 NDUFAF1 BCL2L15 PTPN22 LITAFD NTSR1 CATSPERD C1GALT1C1L SIGLEC9 TDRD6 IGSF10 KCNE4 SIRPB2
ZNF556 R3HDML NOBOX SAG CCDC14 EFCAB8 YY2 NBPF20 PTN PDK4 GAD2 TAS2R5 CFAP99 ASB18 AP1S2 CA5A PTGFR DRC5 CFAP141 SEC23B B3GNT8 CYP3A7 TECTA DGCR6 MRM2
SERPING1 PCDHGB3 ASCL2 POU2F2 PLG NUTM2B WDR64 SLC6A1 SYT15 ALDH1A3 UGT2A1 OAS3 LHX6 C10orf105 SOAT2 SPMIP3 MAEL TKTL1 SHOX BTNL8 CYP4X1 SLC6A3 SLC48A1 CSF3 GJC2
C1orf167 FAM151A SOST CHRNB4 CRIP3 FNDC7 GDF9 PNPLA1 GPR150 CTAGE4 COL7A1 FSCN2 CYP26A1 NEIL3 FETUB PSMA8 CEP290 TMEM14B DSTN GBA3 CD48 OR2AG1 ZCCHC18 VSNL1 BPIFC
WDR83OS PCDHAC2 C1QTNF12 ACTG2 IDO1 POLR2M EVI2B ITGA10 ASB17 C1orf87 WT1 RPL37 ULBP3 KCNC2 RBM44 ZNF676 UGT2B15 CPHXL GNG8 PCDHAC1 NT5DC4 FIMP1 TRIM46 PTPRH MYH14
CYS1 MROH2B PLA1A PTCHD4 SLFN11 HES2 LRRC55 NMUR2 ART4 ACAN IQGAP3 GOLGA6A C19orf73 PTGDR2 ADCYAP1 KCNMB1 MLC1 GRAPL ZPBP HLF SERPINB2 CMTM5 ZNF775 IL1RAP GIMAP4
ZNF200 BOLA2 VWA3B COL9A2 FAM161B VEZT CX3CR1 GRWD1 KLK11 ZSWIM5 NOG HUS1B USP26 CRAMP1 SLC25A41 ERICH4 ZNF175 MS4A5 MRO MPPED1 NCF1 HAND1 GNRHR KHDC1L MATCAP2
TK2 OLAH GFRA4 GFRA3 PCDH20 PRELID2 GREP1 UBE2L5 SKAP1 SLC12A6 NOTCH2 AOC3 ARSI MGAT3 SPINT4 IL5RA BRD8 MAB21L3 CBY2 H2AC1 TMEM88 DCST2 PRB4 LCN2 TOX
ADAM7 IGFBP7 NECTIN4 SYT9 DNMT3L PRR15L MOG DNTTIP1 ADRB3
